Organism: Homo sapiens
Source: Enrichr library LINCS L1000 Chem Pert
Set type: genes differentially expressed after treatment with a drug or compound
Resource: https://clue.io/

Up-regulated or higher (57):
- ACKR4 (atypical chemokine receptor 4)
- ADH5 (alcohol dehydrogenase 5 (class III), chi polypeptide)
- ANAPC5 (anaphase promoting complex subunit 5)
- APMAP (adipocyte plasma membrane associated protein)
- APOE (apolipoprotein E)
- ARID1A (AT-rich interaction domain 1A)
- ATF4 (activating transcription factor 4)
- ATP1B1 (ATPase Na+/K+ transporting subunit beta 1)
- AVEN (apoptosis and caspase activation inhibitor)
- BBIP1 (BBSome interacting protein 1)
- BLMH (bleomycin hydrolase)
- C2CD5 (C2 calcium dependent domain containing 5)
- C6orf62 (chromosome 6 open reading frame 62)
- CADM4 (cell adhesion molecule 4)
- CAPN9 (calpain 9)
- CCL4 (C-C motif chemokine ligand 4)
- CDC45 (cell division cycle 45)
- CDHR1 (cadherin related family member 1)
- COPS7B (COP9 signalosome subunit 7B)
- COPS8 (COP9 signalosome subunit 8)
- CPNE6 (copine 6)
- CYCS (cytochrome c, somatic)
- DKFZP434A062 (uncharacterized LOC26102)
- DPYD (dihydropyrimidine dehydrogenase)
- DUSP1 (dual specificity phosphatase 1)
- EAF2 (ELL associated factor 2)
- GHR (growth hormone receptor)
- GRM8 (glutamate metabotropic receptor 8)
- H2AC11 (H2A clustered histone 11)
- HAB1
- HLA-DRA (major histocompatibility complex, class II, DR alpha)
- HUS1 (HUS1 checkpoint clamp component)
- IDH3A (isocitrate dehydrogenase (NAD(+)) 3 catalytic subunit alpha)
- IGFBP1 (insulin like growth factor binding protein 1)
- IGFBP2 (insulin like growth factor binding protein 2)
- ITGB4 (integrin subunit beta 4)
- ITIH4 (inter-alpha-trypsin inhibitor heavy chain 4)
- KRT31 (keratin 31)
- NFIB (nuclear factor I B)
- NOSIP (nitric oxide synthase interacting protein)
- NOTCH1 (notch receptor 1)
- NPAS1 (neuronal PAS domain protein 1)
- NPAS2 (neuronal PAS domain protein 2)
- NR0B2 (nuclear receptor subfamily 0 group B member 2)
- NTRK2 (neurotrophic receptor tyrosine kinase 2)
- OXA1L (OXA1L mitochondrial inner membrane insertase)
- P4HA2 (prolyl 4-hydroxylase subunit alpha 2)
- PDIA6 (protein disulfide isomerase family A member 6)
- PLP2 (proteolipid protein 2)
- PPIG (peptidylprolyl isomerase G)
- PREPL (prolyl endopeptidase like)
- PTPN21 (protein tyrosine phosphatase non-receptor type 21)
- PTPN6 (protein tyrosine phosphatase non-receptor type 6)
- RASA1 (RAS p21 protein activator 1)
- SYNRG (synergin gamma)
- TMEM230 (transmembrane protein 230)
- USP7 (ubiquitin specific peptidase 7)

Down-regulated or lower (30):
- ACHE (acetylcholinesterase (Yt blood group))
- ADRA1A (adrenoceptor alpha 1A)
- ARHGAP19 (Rho GTPase activating protein 19)
- ARHGAP22 (Rho GTPase activating protein 22)
- ARHGEF2 (Rho/Rac guanine nucleotide exchange factor 2)
- ATG12 (autophagy related 12)
- BAHCC1 (BAH domain and coiled-coil containing 1)
- BCR (BCR activator of RhoGEF and GTPase)
- C2orf68 (chromosome 2 open reading frame 68)
- CCNF (cyclin F)
- CD6 (CD6 molecule)
- CLOCK (clock circadian regulator)
- CNDP2 (carnosine dipeptidase 2)
- CYFIP2 (cytoplasmic FMR1 interacting protein 2)
- DCAF8 (DDB1 and CUL4 associated factor 8)
- EHD3 (EH domain containing 3)
- FN1 (fibronectin 1)
- GAA (alpha glucosidase)
- GABRR2 (gamma-aminobutyric acid type A receptor subunit rho2)
- IL16 (interleukin 16)
- IMPG1 (interphotoreceptor matrix proteoglycan 1)
- JMJD6 (jumonji domain containing 6, arginine demethylase and lysine hydroxylase)
- KARS1 (lysyl-tRNA synthetase 1)
- KAZALD1 (Kazal type serine peptidase inhibitor domain 1)
- POP4 (POP4 ribonuclease P/MRP subunit)
- PPIL2 (peptidylprolyl isomerase like 2)
- PTK2B (protein tyrosine kinase 2 beta)
- RFX5 (regulatory factor X5)
- SH3BP5 (SH3 domain binding protein 5)
- TMCO1 (transmembrane and coiled-coil domains 1)

Gene set: CPC006 HEC108 6H-tg101348-11.1
